Organism: Homo sapiens
Source: Enrichr library Diabetes Perturbations GEO 2022
Set type: genes differentially expressed in disease samples or models against controls
Resource: https://appyters.maayanlab.cloud/#/Gene_Expression_T2D_Signatures

Down-regulated or lower (168):
REG3G, M1AP, PNLIP, EHHADH, CELA2A, IRS2, APOA4, NPC1L1, CLCA1, FABP6, CENPU, RIPK4, EBI3, SYT9, ADRB2, STPG3, ZMYND12, PIGR, KRT20, TFF2, CTNND2, GALNTL6, MYCL, GAPT, MS4A2,
PNLIPRP2, LONRF2, KPRP, CLPS, GPR34, FLRT3, TRIM38, PIK3AP1, KLHL32, GALNT9, NR4A1, NR4A3, ASB16, SAMD3, CIMAP1D, KLRG1, NECTIN4, TRPM5, EVI2A, ATP8B4, RANBP3L, CEL, PSD4, FABP2, SYCN,
CATSPERD, FCGBP, NME4, APOB, RIT2, RNASE1, SLC14A1, CERS1, TNFSF15, ASB12, CPA2, CALML3, CPA1, SLAMF9, ACCSL, SPINT1, RPP25, SASH3, CDHR3, GZMA, IL2RB, DSC2, ASB15, AOAH, SLC25A31,
MS4A1, ALDOB, GP5, HTR7, TLR9, TMEM200C, GNAT2, ZG16, GPR137C, MC1R, GPR88, SPINK1, GGT1, CLEC4E, DUSP13B, PMAIP1, KRT36, ADGRE1, KLRC1, PITX2, RGS14, PRAP1, ACBD7, DOC2B, KLK1,
SNTG2, MAFB, ABHD12B, PRSS2, MS4A4A, CELA3B, CDKL4, MGAM, TFF3, CELA1, KLRD1, CCL8, MYO15B, ROR1, SLC4A1, CTRB1, CLEC5A, CD83, KRT8, CD86, VSTM2B, SLC30A2, ACOT1, MYL2, RAB17,
KLHL38, PIK3CG, NET1, SAA1, DMBT1, MYO1A, SERPINA10, SPATA31F3, ATP6V0D2, GGT6, STX19, PNLIPRP1, VIPR2, ELANE, NPFFR1, CLEC7A, APOA1, PCSK1, DCHS2, USP9Y, CDHR5, CUZD1, B3GNT4, IRF4, CHAC1,
CD244, FAM124B, LYPD8, GPR141, TTC36, SCNN1G, CYBB, RASEF, TNFSF14, STAT4, CPB1, SLC5A1, CD226, MPEG1, PPP1R3G, CCDC13, SLC7A3, DDX4

Gene set: GSE149468 Fasting-18Hrs Mm InterscapBAT
Study: GSE149468
